BRD9
Homo sapiens, Harmonizome dataset LINCS L1000 CMAP CRISPR Knockout Consensus Signatures

bromodomain containing 9.  (NCBI Entrez Gene Database, 65980)

Link: https://ncbi.nlm.nih.gov/gene/65980
Set type: gene perturbation
Association: gene-gene associations by differential expression of gene A following perturbation of gene B
Measurement: gene expression by L1000 assay

Increased expression (250):
S100P, FIS1, CXCL8, CEACAM6, LCN2, WASHC4, ALCAM, FAM171A1, CSTA, BASP1, ENPP4, H2AC6, IRS2, CSGALNACT1, TSC22D1, BCL2A1, FXYD3, S100A9, IFI27, SLC15A2, DEFB1, MSMB, GULP1, RGS1, ARPP19,
CYP1B1, FUCA1, SQOR, SELL, RRAGD, ARG1, BAMBI, TACSTD2, TSPAN8, FOSL2, ATF3, STEAP1, TGM2, ZNHIT1, GOLT1B, LXN, RARRES1, PON2, ACP3, PITX3, MSMO1, H1-2, ORC5, MMP8, TARP,
SORBS2, MRPL33, MS4A3, DNAJC6, DNAJB9, NEDD9, BPI, WFDC2, CTBS, CLMN, ANXA3, FGF13, MME, CLDN10, PPP3CA, TFPI, THBS1, CEACAM8, SERINC5, LYRM4, ZBTB20, VAMP8, TMEM59, RIPOR2, H2BC12,
EGR3, ISG20, CXCL13, PADI2, RCAN1, RNF144A, YPEL5, OPN3, HSPA1A, NME5, QPCT, NUDT4, CCL20, HBD, PENK, ZBTB10, CXCL2, AOX1, SYT1, EMX2, NUP58, GNG7, ADIRF, RAPGEF2, MEPCE,
SLC26A2, SAT1, BUD31, SPTSSA, PTP4A1, CP, GSPT2, PPP2R3C, SLC4A4, SLC16A4, ALOX5, GCA, MYB, NAMPT, ZBTB18, RBKS, COG5, SFN, GREB1, HAL, UGP2, SAR1B, PDGFC, ETNK1, TCIM,
CEACAM5, BAALC, GPX1, DEFA4, RUBCNL, CNIH1, TSNAX, CIAO3, EVI2A, KRT7, STK26, GMPR, PRKCA, RPIA, ITM2C, SNHG32, EAF2, KYNU, STAMBP, OLFM4, FKBP11, DHTKD1, HTR2B, RIPK2, SATB2,
TASP1, KRT19, MARCHF8, PAGE4, BET1, SLC30A1, GLIPR1, SLC5A6, COCH, CTSK, MOSPD1, F5, RAB11FIP2, ELOVL5, BAZ2B, TIPARP, TRIM38, CRISP3, SCN3A, PEG3, SUCO, PPP1R9A, GPR183, MAFF, C5AR1,
RAB13, AKAP9, UBE2D1, FPR1, SMPDL3A, COX7A2L, SLC44A4, GYG1, GALNT7, ATF7IP, CDKN1A, ACP6, DDX11, TMEM131L, CCPG1, MFSD1, ELF3, BIRC3, FHIT, MRPS33, PSEN1, PMP2, SLC25A37, NAP1L3, MAP1LC3B,
TMEM254, TMEM100, TSPAN31, NPC2, CLC, BANK1, PRG2, ST3GAL5, TFPI2, MGAM, SPINT2, PHLDA2, PSAP, TREM1, CYB5A, LTF, DNAJB4, GPR137B, BIK, NAV3, H2BC5, MRPL49, AQP9, IFRD1, EHF,
ALDH3A2, ATP5MF, TPST2, NBR1, TBPL1, DNAJB1, IFT27, KLHL24, PTGDS, EFHC2, MNDA, ZNF189, LAMTOR5, ZNF3, RPP40, CYB5R1, S100A8, PLP1, PPP3CB, ARMCX1, GOLM1, TNFAIP3, SLC22A4, CLDN7, SIK1

Decreased expression (249):
TUBB6, CXCL14, DNM1L, FABP4, HS2ST1, CEBPA, GAS1, CA2, CCDC92, PLCXD1, NELL2, GPC3, CFD, GATA3, NTS, CRABP2, AURKB, TGFB1, ADM, CTSV, CACNA2D2, LCP1, RGS5, LYZ, RHOBTB3,
PLIN1, CGA, ADIPOQ, FBP1, TFF2, IMPA2, ADCY1, LSM5, NR2F1, CASP2, SLC6A8, CTSZ, MFAP4, RASIP1, CBS, HNRNPA3, BSG, PLCB3, SRSF1, LMNB2, LIMA1, MDFIC, FZD2, APOA1, GRK5,
ABCC5, MFAP2, DNMT1, CBX1, VWF, ACKR3, HNRNPA2B1, CD36, DUOX2, CDC20, PAFAH1B1, KIF14, TGFB3, CILP, DSG3, PLS3, PTPN13, BGN, ELN, OLFM1, ITM2A, IGFBP2, DDR2, TYMP, SLC38A1,
ITGA6, CAPN15, NHERF1, SRC, SFRP1, RBM34, PAXIP1, KIF20A, ACAA2, DHFR, TFF3, TRIP13, CHAC1, SHOX2, THOC6, AP3D1, AGPAT2, MRC2, ATP5F1D, HNRNPM, PAX6, TMEM259, SERPINB5, PTGS2, GSTP1,
SYNM, IGSF3, POLR2E, ADCY9, PKP2, PTBP1, CALR, KPNA2, FABP5, HELLS, LMNB1, MMD, CALB2, PPL, FGFR3, MEN1, REEP1, CXCL9, CREB1, IRAK1, THBS4, ANXA10, ANGPT2, PLEKHJ1, TCERG1,
MBOAT2, ATAD2, PLXNA1, MEX3D, RBPMS, CARD10, RTL8C, FLNA, GABRE, CITED1, MTA1, TMEM14A, TMEM204, SEPTIN10, PPP1R1A, DUSP9, GYG2, FSTL1, ESPL1, PODXL, HIC2, SLC29A1, TARDBP, POSTN, NECTIN3,
NSMF, GAL, ATP2A2, CEP55, DGAT1, PLEKHM1, LIG1, RET, SLC27A3, CXCR4, PHF10, BCAP31, CIDEC, RNPS1, AFP, IPO9, ZNF395, CX3CR1, CADM1, RIMS3, TMEM176B, RNF4, TPBG, CX3CL1, BMP4,
PFKL, APOB, IFRD2, ALDOA, SKP2, LGALS3BP, CCDC86, SPC25, HOXB6, SCAF11, MYBL1, ITGB7, CLTB, RTN2, HIP1, LUC7L3, LY6E, RAMP3, APOA4, COL4A6, TGFBR3, PROCR, SUMO3, DOK4, FANCG,
IL32, BCAT2, MMP2, IGSF1, FHL1, ABHD17A, VASH1, AK4, SCGN, PCOLCE, CPNE1, TK1, TFDP1, GPX4, MGAT4B, PCGF3, GATA6, CAPRIN2, PLAAT3, FUT1, TENT4A, SLC16A1, CDCA3, IGFBP6, CDC42BPB,
OBSL1, DENND1B, ACTB, TUBB4B, MAT2A, GAS6, VPS72, TLE2, HK2, SLC39A14, CRCT1, TMT1A, SDHAP1, G0S2, PTGIS, HOXC10, CYP26A1, PLXNA2, ITGB2, APOA2, FANCI, NSD2, ACTG2, PRC1
